Set: Pimozide_COLO 205
Species: Homo sapiens
Database: Harmonizome dataset Tahoe Therapeutics Tahoe 100M Perturbation Atlas
Description: Pimozide perturbation in COLO 205 cell line (Tahoe Therapeutics)
Set type: drug perturbation
Association: gene-drug perturbation associations by differential expression of gene following drug perturbation
Measurement: gene expression by RNA-seq

Increased expression (100):
CYP3A5 LRCH1 SMAD3 INTS6 SNTB1 ANXA2 EXT1 CCNL1 NRIP1 SPTBN1 SHB FTH1 VCL MUC13 MAN1A1 NFAT5 PADI1 PTBP3 DNAJC15 CPEB4 SPRED1 ANKRD10 OAS3 RAD51B RNF43
PGK1 EFNB2 SLC2A1 HCN1 FNIP1 AKAP13 YAP1 DSCAM ZNF292 PDIA3 ERBIN PDZD8 ZNF207 MAP7 ZBTB20 BTBD9 MYH9 SIPA1L2 MGAT5 FNDC3B B4GALT5 TBL1XR1 TC2N PHLDA1 NCOA3
STK24 CD68 EGLN3 FOXO3 ATP11A LNX1 ARHGAP26 CTNNA1 RALGAPA2 DSCAML1 CATSPERB ARGLU1 PLSCR2 ZSWIM6 SORBS1 PTPN12 IGF1R EGR1 RNF213 BCLAF1 ANKRD17 FAT1 LPP UTY PPP6R3
MLPH ERN1 NCKAP5 PRKCA MYO10 ENOX1 SERINC5 PLSCR1 KDM6A LMO7 TNFRSF21 ATOSA SMURF1 MCTP1 TRIO MEIS2 SGK1 IFNGR1 KYNU RAB7A VPS37B ABTB2 TMEM62 PKM TMTC2

Decreased expression (100):
TPT1, PTMA, B2M, LCN2, HLA-B, HSPA5, FTL, LYZ, TMSB10, HSP90B1, EZR, GAPDH, RPS6, EIF1, LOC102724023, RPL7L1, RPL19, EPCAM, IFI6, ENO1, RPL35A, GCLC, PERP, ITGA6, ATP1B1,
RPS24, ARL6IP1, RPLP1, RRBP1, RPL34, FOS, PRRC2C, RPS8, PLA2G2A, RPS3, RPL31, IFIT3, IFI27, RPL12, RPL37A, CST3, RPL26, RPL11, S100A10, CANX, COPB2, APOL1, RPL23, S100A6, NDRG1,
IFIT2, HLA-E, HLA-C, RAB11FIP1, DSTN, HMGB1, IFITM3, TPI1, HSP90AB1, PARP14, H3-3B, RPS17, AP3B1, DEK, SYNE2, GFPT1, SERF2, IRF1, ZKSCAN1, ABLIM1, RPL32, KPNB1, RPS19, ARID4B, NUCKS1,
CDK6, GOLPH3L, UBC, HLA-A, LMNA, MBNL2, EPSTI1, CALR, TMC5, UQCRB, HSP90AA1, MATR3, ASH1L, JUN, WDR45B, RPL7A, AHI1, IER3, CALM2, NPM1, TNFSF10, ENO2, HDLBP, JMJD1C, CCNI
